Set: FCAR
Species: Homo sapiens
Database: Enrichr library LINCS L1000 CRISPR KO Consensus Sigs
Set type: genes differentially expressed after knockdown, knockout, mutation or overexpression of the named gene
Resource: https://maayanlab.cloud/sigcom-lincs/#/Download

Up-regulated or higher (240):
ACTN2, DUSP5, OAS1, IFI44L, TPBG, TTC39A, NDRG4, GATA6, CHEK1, RRAGD, IFIT3, MACF1, LMCD1, CCN1, IFI6, SMAD3, SCG5, RECK, KDM6A, MX1, LCP1, RCN1, PELI1, CKM, UBE2L6,
SVIL, GAB2, TLE4, ARMCX3, MAMLD1, TNNI1, SERPINE1, SIRT3, PTP4A3, SMC1A, KLF6, PENK, USP3, PDZD2, IFI27, STC2, OPTN, LSP1, SH3TC1, MYO10, PRKD2, QPRT, GALC, INAVA, HOXC10,
ADCY7, ISG15, VDAC1, AMOTL2, TTN, DLC1, DIAPH1, MYOF, UBA1, TNNI2, RAD23B, STAT4, ALDH7A1, IGFBP2, SEC61A1, GADD45A, SLC3A1, GPR88, UBR7, PSAP, RAB21, LY6E, TPP1, TNNC2, SPRR2B,
CSRP3, PLCL2, UBR4, PI4KA, ASNS, MRPS2, CA12, OAS2, PI4KB, CARHSP1, S100A10, LSM5, MCL1, EFHD1, TNNC1, RAB11FIP2, DHRS2, IKBKE, AREG, RRS1, MOAP1, PEG3, SELL, TNNT1, CDC20,
U2AF1, CD55, RTN2, HTATIP2, MYRF, IRF7, AMIGO2, FOSL2, PFKP, RBP1, ANXA9, MYL2, TRIB3, RGS4, TNFRSF10B, ABI2, SP110, ATXN1, RNH1, EGR3, OAS3, ADAR, ENO3, PDGFC, HERC1,
LGALS3BP, PLIN2, MED15, KLHL41, PFKM, PEG10, CA11, MTA1, PLXNB2, IFI35, MYL1, IFIT1, SYT1, EGR2, PIK3CD, VEGFA, IER2, MYOT, LAMP5, SLC3A2, IRF9, STAT6, LRRN3, DDX60, CCR7,
EEF1A2, TM9SF3, GTPBP2, MX2, RHCG, NAV3, MN1, CHAC1, MEIS2, RNF11, RELB, CNPY3, MAPKAPK2, ATP8A1, PPP1R15A, TNIP1, IL6R, ZRSR2, TAC1, EGR1, TUFT1, CLEC2D, ABLIM1, NBEAL2, SERPINB8,
NMNAT2, EMX2, PIK3C2B, SLC7A5, BIN1, SLC38A1, ACTN4, CHGB, KLK5, LYPD1, AKAP8L, SERPINB2, IL1A, INPP4B, STK10, GYPC, PLD3, ABHD4, WT1, RBM47, LGALS1, ATP2B1, REC8, TMEM131L, MICALL1,
MAN2A1, OASL, HOXC6, SMG7, HELZ, CD96, PAWR, TIMP1, DNAJA3, WDR26, ALCAM, MARK3, RAB11FIP1, IFI44, AHNAK, UBA7, PLCB1, IER3, LGALS3, DOCK10, DNAJB2, IDS, SCGB2A2, DAPK1, ENPP2,
EXT1, BST2, IL13RA2, RARA, HSPA1A, UPP1, MYOZ2, RNPS1, RORA, FLG, DKK2, MSL1, CLPX, OLFML2A, JMJD6

Down-regulated or lower (249):
FBLN2, SORBS2, RPS4Y1, CEACAM8, FUCA1, S100A4, FGL2, GSAP, TMEM176B, MS4A6A, MAFB, CSTA, CEACAM6, ACTG2, DCN, PRKAR2B, OLFML2B, MLF1, STK39, TNFAIP6, KIF20A, FOXF1, S100A9, USP9Y, CDS1,
S100P, PLA2G2A, S100A2, HGSNAT, CDK2AP1, CCL13, CRISP3, VSIG4, LZTFL1, CTSK, TGFA, FCER1A, HAT1, HLA-DQA1, SNAI2, CXCL9, CCR1, SNX10, CYP4F3, C1RL, CFH, NPL, PLA2G7, KDELR3, ITIH2,
GAL, MMP7, SLC26A2, PRKACB, SLPI, CDK14, C1S, RNASE6, LGR5, FCER1G, ID1, SAT1, CCL18, FCGR2B, C1QA, ACOT13, CLC, MGP, CPVL, SPARCL1, LCN2, NRN1, FBXO21, RPL14, ITIH3,
FABP4, RGS10, AGR2, PLBD1, MTUS1, MXRA5, TIMP4, PERP, PLPP3, RNASE1, COPS7A, CPA3, GPM6B, PLTP, CYP1B1, EFEMP1, CHI3L1, TSPAN1, EIF5A, LTF, STEAP3, ALDH1A1, CFB, CAMP, COL15A1,
APOC2, ACKR3, PSRC1, FCGBP, CHI3L2, DEFA4, TMEM230, NCK1, S100B, COL3A1, COBL, SNX5, TMEM176A, FCGR2C, C3, APIP, NPRL2, ADAMDEC1, SERPINB5, S100A8, MARCKSL1, MSR1, MARCO, SCD, CPS1,
DDX3Y, C1QB, GPX2, CETN2, A2M, CFD, TRIM29, HEBP2, CST1, SKP2, TMT1A, SERPINF1, ORM1, C3AR1, TFPI, HLA-DMB, MAOA, HHEX, GLUL, PIPOX, MYH11, LEFTY1, C1R, HMGCS1, WWOX,
CLEC7A, PCNA, SOD2, LYZ, HMGB1, TYROBP, COLEC12, IQCK, SELENOP, UAP1, LAMA4, ANOS1, CNN1, FPR3, ALOX5, SLC1A3, TMEM123, RSRP1, ASAP2, RARRES1, TXNDC9, GRIA2, CYBB, BTBD3, FOXC1,
BIRC2, GALNT12, SORBS1, PLN, FZD5, FADS1, AK4, C2, MMP12, ENOPH1, WFDC2, HP, PLOD2, PIR, CPE, FGFR3, CST3, TARDBP, SYBU, SPARC, PDGFRL, PAPSS1, TCIM, ASPN, SATB2,
CXADR, MS4A4A, SLCO2B1, SCD5, CTSZ, KLF5, SELENOF, AQP9, LYVE1, MT1M, MNDA, PLCB4, OSBPL1A, CSGALNACT1, CD163, SQLE, PTP4A2, HAMP, NNMT, SLC4A4, PCDH9, F5, CP, COL1A2, AKR1C2,
MMP9, CHPT1, PDE8B, MPZL2, CCL19, TF, EHF, F13A1, FKBP1B, HSD17B6, MT1X, NMU, RGCC, KDM5D, SLC16A1, RBBP4, OLFM4, RTN1, FPR1, EIF1AY, CD14, IGFBP5, GTPBP8, SDC2
